# Daunorubicin-3.25 mg/kg in Saline-Rat-Bone marrow-3d

Organism: Rattus norvegicus
Source: Enrichr library DrugMatrix
Set type: genes differentially expressed in rat or human cells and tissues after a compound
Resource: https://ntp.niehs.nih.gov/drugmatrix/

Up-regulated or higher (336):
Abi1, Abi3bp, Acp5, Acta2, Adamts9, Adgre5, Aif1, Ak3, Akap4, Akr1a1, Akr1c14, Alox15, Alox5ap, Anpep, Anxa1, Anxa5, Apobec1, Apoe, Arap1, Arhgap18, Arhgap45, Arhgef3, Arpc1b, Atp5pb, Atp5po,
Atp6v1c1, Bach1, Bcap31, Bgn, Bmp4, Bsg, C17h6orf62-ps1, C1qa, C1qb, C1qc, C2, C5ar1, Capg, Card19, Cavin2, Cavin3, Cbln2, Ccdc80, Ccl5, Ccl6, Ccn2, Ccng1, Cd44, Cd48, Cd53,
Cd63, Cdc25b, Cdc42, Cdh1, Cdkn1a, Cebpd, Cela1, Clec4a3, Clic2, Cma1, Col10a1, Col1a1, Col4a1, Col5a1, Col6a1, Col6a3, Col9a2, Comp, Copa, Copb2, Copz2, Cp, Cpa3, Cpd, Cpne3,
Crym, Csrp1, Cstb, Ctla2a, Ctsc, Ctsd, Ctsf, Ctss, Ctsz, Cxcl12, Cycs, Dapk1, Dcn, Ddx27, Degs1, Dgat2, Dhrs1, Dlc1, Dlgap4, Dnase1l3, Dusp11, Dusp2, Dynll1, Ehd1, Ehd2,
Eif4a1, Enpep, Esam, Evi2a, F5, Fabp4, Fat1, Fbxl5, Fcgr1a, Fcgr3a, Fcgrt, Fcna, Fermt2, Fermt3, Fez2, Fgf9, Fgfr2, Fgl2, Fhl1, Fhl2, Fkbp1a, Flna, Fst, Fstl1, Fth1,
G0s2, G6pd, Gabarap, Gask1b, Gdi2, Gja1, Glmp, Glul, Gpc1, Gpihbp1, Gpnmb, Gpx3, Gpx8, Grn, Hapln1, Hmox1, Hp, Hsbp1, Htra1, Ibsp, Id1, Id3, Ifit3, Ifngr1, Ifrd1,
Igfbp5, Il1b, Irf1, Irf7, Isca1, Itgb2, Itm2c, Kcnab1, Kdelr2, Khk, Klf6, Pnp, Kti12, Lamp1, Lamp2, Lamtor1, Lcp1, Lcp2, Lepr, Lgals1, Lgals3bp, Lhfpl6, Lilrb4, Litaf, Lix1l,
LOC100910973, LOC120101643, LOC366772, LOC498277, LOC685020, Loxl1, Lrg1, Lrp1, Lsp1, Lum, Lyve1, Lyz2, Mag, Map2k5, Map4k2, Ebf3, Marcks, Mfap5, Mgmt, Mgp, Mmp2, Mmp23, Mmp9, Mrfap1, Mrps5,
Mt3, Mxd4, Myh9, Ndfip1, Nedd4, Ninj1, Nme1, Npc2, Npy, Nrep, Nudt4, Numb, Oas1k, Odc1, Orm1, Ostf1, Oxr1, P2rx1, P4hb, Pcolce, Pcyt1a, Pdgfrl, Pdlim1, Penk, Pglyrp1,
Phlda3, Pilrb2l2, Pla1a, Plod2, Plpp3, Pmp22, Popdc2, Pparg, Ppif, Ppp1r18, Prdx1, Prelid1, Prf1, Prph, Prr13, Psmb9, Psme1, Psme2, Ptafr, Ptpn11, Ptpn18, Ptprc, Ptpro, Pttg1ip, Rab11a,
Rab8b, Rarres2, Rasa3, Rb1, Rcn3, Rheb, Rhoc, Rhog, Rnasek, Rnf10, Rpl10, Rpl10a, Rpl12, Rpl29, Rps19, RT1-Da, S100a16, S100a4, Scamp2, Sdcbp, Sdf4, Selenop, Selenow, Sema6d, Septin2,
Septin4, Septin5, Septin9, Serpinb9, Serping1, Serpinh1, Sert1, Sh3bgrl3, Skap2, Slc16a3, Slc40a1, Slc6a18, Slc6a4, Slco2b1, Slpi, Smad5, Smap2, Smpd1, Sod2, Xdh, Sort1, Sparc, Spon1, Spp1, Spry1,
Sptbn1, Src, Stk10, Stmp1, Sulf2, Tagln, Tagln2, Taldo1, Tarbp2, Tgoln2, Tjp1, Tln1, Tmbim6, Tmed10, Tmem176a, Tmem65, Tnc, Tpm4, Tprg1l, Tpsb2, Tpt1, Triobp, Tsc22d1, Tspan12, Tspan3,
Ttyh3, Txnip, Tyrobp, Vcam1, Vim, Vmp1, Vwf, Wipf1, Ybx1, Zfhx4, Zfp36l1

Down-regulated or lower (264):
Abcb10, Actl6a, Adora3, Akt2, Alad, Alas2, Ankrd13c, Anp32e, Ap1s2, Ap2m1, Arf5, Arhgap11a, Arl4a, Arl5c, Asns, Atg101, Atosb, Atp5mc3, Atp6ap2, B3GNT1, Babam2, Baz1b, Bcas2, Bnip3l, Bpgm,
Btf3, Btg2, C1qbp, Ca2, Calm3, Carhsp1, Casp2, Ccna2, Ccni, Cd37, Cdc45, Cdc50a, Cdca4, Cdca8, Cdk1, Cdkn2c, Cdr2, Cdv3l1, Cenpt, Cep85, Cggbp1, Cib1, Ckap5, Cks2, Clk3,
Cnot10, Cnot8, Cnot9, Commd8, Cpeb4, Creg1, Ctbp1, Cxxc5, Cyb561a3, Ddx39a, Dek, Dhrs11, Dlgap5, Dnajc9, Dut, Eef1b2, Eif3h, Eif5, Emb, Espl1, Etnk1, Exosc7, Fam117a, Fam174a, Fancd2,
Fbl, Fbxo7, Fbxo9, Fcnb, Fech, Fem1b, Fen1, Fn3k, Furin, Gata1, Gda, Gins1, Glod5, Gmfg, Gpcpd1, Gpsm2, Guk1, Gypc, H1f0, H2ax, H2az2, Haus4, Hbs1l, Hdac1, Hipk1,
Hk1, Hmbs, Hmga2, Hmgb1, Hmgn1, Hnrnpk, Hnrnpm, Hopx, Hspa8, Ifrd2, Ikzf5, Immt, Incenp, Ints13, Itpa, Jchain, Kcnn4, Kel, Kgd4, Kif15, Kifc1, Kmt5a, Kntc1, Larp4b, Lig1,
Lig4, LOC120102456, LOC685548, Lsm14a, Lsm5, Luc7l2, Lyar, Lyl1, Macroh2a1, Maf1, Mcm4, Mcm5, Mdc1, Memo1, Mgst1, Mier1, Minpp1, Mki67, Mmp14, Mpp1, Mpst, Mrpl28, Mrps12, Mrps35, Msl2,
Mta2, Mybl2, Nap1l4, Ncapd2, Ncaph2, Ndufa5, Ndufb11, Nedd4l, Nkg7, Nsun2, Nudt21, Nup210, Nup93, Nxt1, Orc6, Pabir1, Pan3, Pcbp1, Pck2, Pecr, Phb2, Plac8, Polr2g, Prc1, Prdx2,
Prg2, Prps1, Psmb3, Psmc4, Psmd13, Psmd2, Psme4, Ptp4a3, Ptpa, Puf60, Racgap1, Rack1, Ran, Rbbp7, Rbm10, Rbm17, Rbm3, Rfc1, Rfc3, RGD1563521, RGD1564906, Rmnd5a, Rnps1, Rpia, Rpl21,
Rpl23, Rpl32, Rpl39, Rps10, Rps11, Rps15, Rps17, Rps20, Rps3a, Rps6, Rps8, Rpsa, Rrm1, Rsad2, Sae1, Serbp1, Sf3b2, Sfpq, Sike1, Slc16a1, Slc30a9, Snrnp27, Snrpb, Sod1, Son,
Spc24, Srgn, Srsf5, Stmn1, Stradb, Stt3b, Sub1, Supt16h, Tardbp, Tcf19, Tcp1, Tfrc, Timm13, Tmcc2, Tmed9, Tmem14c, Tmem256, Tmpo, Top1, Trak2, Trim28, Trir, Tsc22d4, Tubb4b, Tubb5,
Txn1, Uba2, Ube2b, Ubqln4, Ucp2, Urod, Usp7, Vdac2, Wbp2, Xpo1, Xpo7, Ybx3, Ypel4, Zfand6
